Gene set: acebutolol-4976
Species: Homo sapiens
Database: Harmonizome dataset CMAP Signatures of Differentially Expressed Genes for Small Molecules
Set type: small molecule perturbation
Association: gene-small molecule associations by differential expression of gene following small molecule perturbation
Measurement: gene expression by microarray

Increased expression (99):
- STX7 (syntaxin 7)
- GLYR1 (glyoxylate reductase 1 homolog)
- EGFL7 (EGF like domain multiple 7)
- H1-3 (H1.3 linker histone, cluster member)
- QPCTL (glutaminyl-peptide cyclotransferase like)
- RHBDD3 (rhomboid domain containing 3)
- CAMK1 (calcium/calmodulin dependent protein kinase I)
- SLCO3A1 (solute carrier organic anion transporter family member 3A1)
- AQP3 (aquaporin 3 (Gill blood group))
- KLF6 (KLF transcription factor 6)
- DNAJC4 (DnaJ heat shock protein family (Hsp40) member C4)
- SMAD3 (SMAD family member 3)
- ZNF783 (zinc finger protein 783)
- KCNAB1 (potassium voltage-gated channel subfamily A regulatory beta subunit 1)
- EHD1 (EH domain containing 1)
- DOP1A (DOP1 leucine zipper like protein A)
- IGKV1D-13 (immunoglobulin kappa variable 1D-13)
- EPHX2 (epoxide hydrolase 2)
- PCSK6 (proprotein convertase subtilisin/kexin type 6)
- PPFIA3 (PPFI scaffold protein A3)
- CCNL2 (cyclin L2)
- TRIM36 (tripartite motif containing 36)
- HOMER3 (homer scaffold protein 3)
- CCDC85C (coiled-coil domain containing 85C)
- ZFTRAF1 (zinc finger TRAF-type and ring finger containing 1)
- ZFP64 (ZFP64 zinc finger protein)
- LTBP4 (latent transforming growth factor beta binding protein 4)
- MXD3 (MAX dimerization protein 3)
- RBM3 (RNA binding motif protein 3)
- ASPH (aspartate beta-hydroxylase)
- CDK13 (cyclin dependent kinase 13)
- STARD5 (StAR related lipid transfer domain containing 5)
- FRMD8 (FERM domain containing 8)
- YIF1B (Yip1 interacting factor homolog B, membrane trafficking protein)
- AP1S1 (adaptor related protein complex 1 subunit sigma 1)
- PCDHGB5 (protocadherin gamma subfamily B, 5)
- SIDT2 (SID1 transmembrane family member 2)
- TUBA4B (tubulin alpha 4b)
- TMEFF1 (transmembrane protein with EGF like and two follistatin like domains 1)
- NR2F1 (nuclear receptor subfamily 2 group F member 1)
- SFRP4 (secreted frizzled related protein 4)
- EPOR (erythropoietin receptor)
- EPYC (epiphycan)
- KLHL25 (kelch like family member 25)
- KIAA0319L (KIAA0319 like)
- P2RY6 (pyrimidinergic receptor P2Y6)
- NUP188 (nucleoporin 188)
- CDC42 (cell division cycle 42)
- DOCK6 (dedicator of cytokinesis 6)
- ING2 (inhibitor of growth family member 2)
- HERC5 (HECT and RLD domain containing E3 ubiquitin protein ligase 5)
- BLTP3B (bridge-like lipid transfer protein family member 3B)
- GSPT1 (G1 to S phase transition 1)
- ABCB9 (ATP binding cassette subfamily B member 9)
- HAND1 (heart and neural crest derivatives expressed 1)
- KCNN1 (potassium calcium-activated channel subfamily N member 1)
- ASIC1 (acid sensing ion channel subunit 1)
- BGLAP (bone gamma-carboxyglutamate protein)
- NAA80 (N-alpha-acetyltransferase 80, NatH catalytic subunit)
- BCAT1 (branched chain amino acid transaminase 1)
- CTH (cystathionine gamma-lyase)
- NPM3 (nucleophosmin/nucleoplasmin 3)
- NSD3 (nuclear receptor binding SET domain protein 3)
- PTPN22 (protein tyrosine phosphatase non-receptor type 22)
- PIK3R5 (phosphoinositide-3-kinase regulatory subunit 5)
- FGF13 (fibroblast growth factor 13)
- CEACAM5 (CEA cell adhesion molecule 5)
- GPER1 (G protein-coupled estrogen receptor 1)
- CXCR4 (C-X-C motif chemokine receptor 4)
- SLC48A1 (solute carrier family 48 member 1)
- HCG4 (HLA complex group 4)
- APC (APC regulator of Wnt signaling pathway)
- STK16 (serine/threonine kinase 16)
- PIP5K1A (phosphatidylinositol-4-phosphate 5-kinase type 1 alpha)
- NDRG2 (NDRG family member 2)
- SAYSD1 (SAYSVFN motif domain containing 1)
- WSB1 (WD repeat and SOCS box containing 1)
- TAT (tyrosine aminotransferase)
- ASTN1 (astrotactin 1)
- PP14571
- RETREG1 (reticulophagy regulator 1)
- FKBP10 (FKBP prolyl isomerase 10)
- LRRFIP1 (LRR binding FLII interacting protein 1)
- OSGIN1 (oxidative stress induced growth inhibitor 1)
- PBX2 (PBX homeobox 2)
- NLRX1 (NLR family member X1)
- EXTL3 (exostosin like glycosyltransferase 3)
- P2RY1 (purinergic receptor P2Y1)
- BAX (BCL2 associated X, apoptosis regulator)
- GPR137 (G protein-coupled receptor 137)
- STAT2 (signal transducer and activator of transcription 2)
- BMP4 (bone morphogenetic protein 4)
- ZFAND5 (zinc finger AN1-type containing 5)
- SOX4 (SRY-box transcription factor 4)
- HFE (homeostatic iron regulator)
- MAP2K5 (mitogen-activated protein kinase kinase 5)
- NME5 (NME/NM23 family member 5)
- POU2F2 (POU class 2 homeobox 2)
- PDE5A (phosphodiesterase 5A)

Decreased expression (99):
- COPZ2 (coat protein complex I subunit zeta 2)
- SDC3 (syndecan 3)
- WDR91 (WD repeat domain 91)
- CD34 (CD34 molecule)
- FGL1 (fibrinogen like 1)
- SLC47A1 (solute carrier family 47 member 1)
- ATP8B2 (ATPase phospholipid transporting 8B2)
- SLC10A3 (solute carrier family 10 member 3)
- ZDHHC11 (zDHHC palmitoyltransferase 11)
- GNAZ (G protein subunit alpha z)
- SCN1B (sodium voltage-gated channel beta subunit 1)
- SLC9A8 (solute carrier family 9 member A8)
- PPP1R9A (protein phosphatase 1 regulatory subunit 9A)
- NALF1 (NALCN channel auxiliary factor 1)
- ZNF16 (zinc finger protein 16)
- LRP5L (LDL receptor related protein 5 like (pseudogene))
- KCNN2 (potassium calcium-activated channel subfamily N member 2)
- ADTRP (androgen dependent TFPI regulating protein)
- PIGN (phosphatidylinositol glycan anchor biosynthesis class N)
- DENND5B (DENN domain containing 5B)
- DVL1 (dishevelled segment polarity protein 1)
- DYSF (dysferlin)
- SPSB1 (splA/ryanodine receptor domain and SOCS box containing 1)
- EFNA3 (ephrin A3)
- SLC41A3 (solute carrier family 41 member 3)
- SLC12A8 (solute carrier family 12 member 8)
- ZNF205 (zinc finger protein 205)
- ASCC2 (activating signal cointegrator 1 complex subunit 2)
- GNAT2 (G protein subunit alpha transducin 2)
- BATF (basic leucine zipper ATF-like transcription factor)
- MSI1 (musashi RNA binding protein 1)
- ISG15 (ISG15 ubiquitin like modifier)
- PDPR (pyruvate dehydrogenase phosphatase regulatory subunit)
- FBXL15 (F-box and leucine rich repeat protein 15)
- GNG3 (G protein subunit gamma 3)
- PMCH (pro-melanin concentrating hormone)
- FBXL6 (F-box and leucine rich repeat protein 6)
- NDE1 (nudE neurodevelopment protein 1)
- SYCP2 (synaptonemal complex protein 2)
- JMJD4 (jumonji domain containing 4)
- SCUBE2 (signal peptide, CUB domain and EGF like domain containing 2)
- IFI27 (interferon alpha inducible protein 27)
- NIPSNAP3B (nipsnap homolog 3B)
- HAMP (hepcidin antimicrobial peptide)
- RNF39 (ring finger protein 39)
- PCDHB3 (protocadherin beta 3)
- ZBTB22 (zinc finger and BTB domain containing 22)
- TUT1 (terminal uridylyl transferase 1, U6 snRNA-specific)
- ZNF639 (zinc finger protein 639)
- TOM1 (target of myb1 membrane trafficking protein)
- PLCD1 (phospholipase C delta 1)
- IFI6 (interferon alpha inducible protein 6)
- H2BC17 (H2B clustered histone 17)
- LTC4S (leukotriene C4 synthase)
- MRNIP (MRN complex interacting protein)
- CHAC1 (ChaC glutathione specific gamma-glutamylcyclotransferase 1)
- MYF5 (myogenic factor 5)
- CGREF1 (cell growth regulator with EF-hand domain 1)
- IDI2-AS1 (IDI2 antisense RNA 1)
- DAGLA (diacylglycerol lipase alpha)
- ETNK2 (ethanolamine kinase 2)
- ST3GAL5 (ST3 beta-galactoside alpha-2,3-sialyltransferase 5)
- ABI3BP (ABI family member 3 binding protein)
- SEMA4A (semaphorin 4A)
- NDUFAF5 (NADH:ubiquinone oxidoreductase complex assembly factor 5)
- APBB3 (amyloid beta precursor protein binding family B member 3)
- IGSF1 (immunoglobulin superfamily member 1)
- FILIP1L (filamin A interacting protein 1 like)
- PITX2 (paired like homeodomain 2)
- CYP17A1 (cytochrome P450 family 17 subfamily A member 1)
- NACA2 (nascent polypeptide associated complex subunit alpha 2)
- RCN1 (reticulocalbin 1)
- USB1 (U6 snRNA biogenesis phosphodiesterase 1)
- PTTG3P (pituitary tumor-transforming 3, pseudogene)
- PDE6B (phosphodiesterase 6B)
- ACTL8 (actin like 8)
- KLRG1 (killer cell lectin like receptor G1)
- SLIT2 (slit guidance ligand 2)
- TNFRSF11A (TNF receptor superfamily member 11a)
- ROM1 (retinal outer segment membrane protein 1)
- PHEX (phosphate regulating endopeptidase X-linked)
- ALS2CL (ALS2 C-terminal like)
- FGD1 (FYVE, RhoGEF and PH domain containing 1)
- SIX1 (SIX homeobox 1)
- MRPL41 (mitochondrial ribosomal protein L41)
- C1orf105 (chromosome 1 open reading frame 105)
- BIRC3 (baculoviral IAP repeat containing 3)
- SAMD9 (sterile alpha motif domain containing 9)
- TMEM121 (transmembrane protein 121)
- HTR1E (5-hydroxytryptamine receptor 1E)
- S100A9 (S100 calcium binding protein A9)
- GCNT2 (glucosaminyl (N-acetyl) transferase 2 (I blood group))
- ZNF862 (zinc finger protein 862)
- XYLT2 (xylosyltransferase 2)
- LHX1 (LIM homeobox 1)
- IMPDH1 (inosine monophosphate dehydrogenase 1)
- ZCWPW1 (zinc finger CW-type and PWWP domain containing 1)
- UBXN6 (UBX domain protein 6)
- SULT1B1 (sulfotransferase family 1B member 1)
